Specific Peripheral Mononuclear Sepsis GSE136200 1
Homo sapiens, Enrichr library RNAseq Automatic GEO Signatures Human

Study: GSE136200
Set type: genes differentially expressed between conditions of a GEO RNA-seq study

Up-regulated or higher (250):
MRGBP, CCT3, ZER1, LARP1, DNAJC21, C6orf89, GOLGA2, NCAPD2, PNP, UBE2D2, WDR81, GADD45A, SAFB, CNOT3, MXRA7, STAT5A, SAP130, FADS2, SLA, RAD23A, B9D2, ACACA, ITGB3, USP9X, BUB1,
GNPTAB, HGH1, ATP13A2, TAPBP, MYC, CENPN, ARF6, PDAP1, PTDSS1, ELAVL1, NCOR2, TARS1, ERLEC1, SDHAP1, EIF3F, PTPN1, GLT8D1, HCFC1, SF3A1, NUDT16L1, VSTM5, ALPL, PUF60, PI4KA, GGNBP2,
TSR3, EEF2, METTL13, MAP1S, RPUSD4, VARS1, PI4KAP1, ZDHHC9, LRP10, RP11-632K20.2, YIPF4, SULT1B1, NME2, KDM5B, PRDM10, DNAJC25-GNG10, NDUFAF8, U2AF1, PPP4R2, PTDSS2, RPL14, TAB2, CCT4, RAC2, UBE2G1,
IPO13, SLC35B2, KHSRP, RPL9, HOMEZ, INTS5, CTBP1, ABL1, ZNF575, CIC, UBA1, SRF, GLRX5, TBC1D20, ACLY, YTHDF1, UFD1, MTX2, CEACAM1, SMARCA4, PDCL3, RPL28, RBM12, TNIP2, RELA,
UQCRB, AP3D1, WDR5, DR1, SLC35A4, CRYBG1, IFITM2, BLOC1S3, CCNK, BAZ1B, EHMT2, PHF2, STAT3, COX6C, USP7, MKNK2, STRADB, RPL36A, RUVBL2, UBA2, UTP14C, SLC9A1, SRPK1, LCN2, IPO7,
SBNO2, LARP4, POLR3GL, PLAC8, NOMO1, SCD, USP19, INPP5K, H1-5, CHRNB1, MAGEF1, SMC1A, OLFM4, PRDX6, CCND3, CYBC1, AHCY, GSTM4, RAP1GDS1, NKAP, ARHGAP19-SLIT1, BOP1, IMMT, IDI1, FKBP5,
NISCH, BAG6, SART1, AKIP1, EIF2S3, DDIT4, ARPC5L, METTL5, DTX3L, MSMO1, RNF10, SMIM11, CNOT11, ZNF687, EBPL, SEC16A, BLTP3A, UBE2H, TMF1, ACOX3, KDM5C, MTCO1P12, RPLP0, EEF2KMT, WRNIP1,
TUBA4A, LRRC75A, MMP8, MRPS28, CHD4, BP-2189O9.2, DCTPP1, SRM, ZNF646, SREBF1, FAM89A, TRADD, GCDH, PRRC2A, PIK3CD, CCNI, RPL32P29, COMMD3-BMI1, CDK11B, ALKBH5, FASTKD4, C11orf98, JAK3, GTF3A, MTND2P28,
MOGS, RIMBP3, UGCG, RPS27L, EIF4G1, ZNF22, LAGE3, NME4, ATP11B, MYH9, SLC44A2, PPP1R3B, MLLT1, ACOT13, UBQLN2, NUDC, HNRNPUL2, ZFYVE1, RPS21, PPP6R1, WDR12, NDRG3, LONP1, GRK6, SIPA1,
BTBD2, CEMIP2, BRD3OS, TXNIP, SMPD1, SMAP2, NDUFS1, ANXA3, MRPL24, C1QBP, H2AX, HLA-B, INSL3, RPIA, MRPS26, RITA1, FASN, RPL36AL, IRF2BPL, KLF9, ARL16, BTBD6, ARHGAP45, TRGV5P, MLXIP

Down-regulated or lower (250):
AC004824.1, AC004824.2, AC005154.7, AC007790.4, AC016577.1, AC069213.4, AC074367.1, AC097721.1, AC108059.4, AC140076.1, AC145212.1, ACACB, ACP7, ADGRD1, ADGRF5P1, AF011889.5, AGAP4, AGBL1, AGGF1P8, AMDHD1, ANKUB1, ARHGEF38, ASPA, ATP6AP1L, BAGE2,
BEAN1, BEST2, BLTP1, BMS1P4, BRD7P4, BTAF1, BTF3P12, C1orf174, C1QTNF9, C2CD2, C3, C4orf17, CATSPER2P1, CC2D2B, CCDC14, CCDC144A, CCDC160, CCDC169, CCNJ, CCNT2, CDK4P1, CELF5, CEP76, CES3, CFAP206,
CFAP92, CHRNB4, CIROZ, CLDN11, CLDN12, CLXN, COL28A1, COPS8, CPAMD8, CTNNA2, CYP4F8, DCUN1D4, DDX39B, DHX58, DMD, DNAH10, DOP1A, DRC12, DZIP1, EFCAB10, EIF1AY, EIF2AK2, EIF4BP5, ELAVL2, EMCN,
EPG5, EPS15P1, ERO1B, ERVK3-1, FAM111A, FASTKD1, FAT1, FLJ42102, FOXL2NB, FRG1CP, FRG1HP, FXYD2, GBP4, GLIPR1L2, GPATCH2L, GPR22, GRM7, GS1-165B14.2, GTF2H2C_2, H3P6, HBP1, HEPHL1, HERC2P3, HLA-DPB2, HLA-V,
HMGN2P35, HSD17B7P2, HTR2A, IFI44L, IFIT1, IGLON5, IL20RB, INO80B, IQCF1, IQCF3, IRF1, IZUMO2, JAM2, KRT80, LGI1, LOC102724594, LOX, LPP, LRGUK, LRTM3, LSM5, MAPK8, MARVELD2, MEP1B, MET,
MKRN5P, MMP7, MOCOS, MOK, MON2, MSH5-SAPCD1, MTHFD2P1, MTURN, MX1, MYLK4, MYSM1, NANOG, NBPF12, NBPF19, NBPF25P, NBPF2P, NBPF9, NCR3LG1, NEGR1, NKTR, NSFP1, NUTM2B, OR6M1, OVCH1, PALMD,
PDCD6IPP1, PGBD5, PIGHP1, PLAT, POLI, POTEI, POU5F1B, PRKAB2, PRPF3, PRSS8, PTAR1, RAB11FIP1P1, RABGAP1L, RBM20, RCOR3, RCVRN, RDH12, RELCH, RFC3, RHOXF2, RIGI, RNF103, RNPC3, RP1-121G13.3, RP1-217P22.2,
RP11-113A11.1, RP11-157L3.11, RP11-203I2.2, RP11-226E21.4, RP11-271C24.3, RP11-286N22.8, RP11-316K19.3, RP11-329J18.4, RP11-33B1.1, RP11-402K9.1, RP11-407P18.1, RP11-444E17.6, RP11-467J12.4, RP11-474L11.5, RP11-532F6.2, RP11-603K19.1, RP11-635N19.2, RP11-687F6.4, RP11-767L7.1, RP3-509L4.3, RP5-1021I20.4, RPGR, RPL6P2, RPL7P57, RPS17P13,
RRN3P2, RRN3P3, SAMD9L, SBSPON, SCN3B, SEPSECS, SETMAR, SFPQ, SH2D1B, SHANK1, SHPRH, SLC38A6, SLC6A20, SMG1P6, SMIM11B, SNAPC1, SNED1, SPATA20, SPINK9, SREK1, SSX5, STAT1, TAS2R64P, TCP11L2, TEDC1,
TGIF1, TLCD4-RWDD3, TMC2, TMEM132B, TMEM255A, TNFRSF19, TRA2A, TRGV9, TVP23A, UGT1A1, UGT2B15, VLDLR, WARS2, WASH5P, WDR97, WNT9B, XAF1, XXBAC-B562F10.11, YWHAQP5, ZBTB1, ZC3H10, ZKSCAN8, ZNF326, ZNF81, ZP3
